# BRD-K10705233_GW405833 hydrochloride_SKM1_6.0_h_40.0_um

Organism: Homo sapiens
Source: Harmonizome dataset LINCS L1000 CMAP Signatures of Differentially Expressed Genes for Small Molecules
Set type: small molecule perturbation
Association: gene-small molecule associations by differential expression of gene following small molecule perturbation
Measurement: gene expression by L1000 assay

Increased expression (73):
1060P11.3, AARS1, ADM, AEBP1, ANPEP, ASNS, ATF3, ATP2A2, AUTS2, CA12, CADM1, CBS, CDKN1A, CHMP2A, CLIC4, COL11A1, COMP, CRIP1, DCN, DDIT3, DDIT4, DUSP1, EIF4EBP1, FKBP11, FOS,
FTH1, FZD7, GARS1, GDF15, GRB10, HEPH, HMGCS1, HOXD1, IFITM1, KLF6, LRP10, MAFF, MAP7, MARS1, MCOLN1, MERTK, MTHFD2, MYO1D, NPY1R, P2RX4, PCK2, PDGFD, PELI1, PHGDH, PMAIP1,
POSTN, PRKD3, QPCT, RCAN1, RNASE1, RNF144A, RRAGD, SCGB1D2, SCGB2A2, SHMT2, SLC3A2, SLC7A11, SULF1, TARS1, THBS1, THBS2, TIPARP, TNFAIP6, TPP1, TRIB3, TSC22D3, UGP2, ZNF586

Decreased expression (67):
- AOX1 (aldehyde oxidase 1)
- ARHGDIB (Rho GDP dissociation inhibitor beta)
- BASP1 (brain abundant membrane attached signal protein 1)
- BCHE (butyrylcholinesterase)
- C3 (complement C3)
- CAP2 (cyclase associated actin cytoskeleton regulatory protein 2)
- CCL19 (C-C motif chemokine ligand 19)
- CD24 (CD24 molecule)
- COL4A5 (collagen type IV alpha 5 chain)
- CORO1A (coronin 1A)
- CTSH (cathepsin H)
- CX3CR1 (C-X3-C motif chemokine receptor 1)
- CXCL13 (C-X-C motif chemokine ligand 13)
- CYP4B1 (cytochrome P450 family 4 subfamily B member 1)
- EIF5A (eukaryotic translation initiation factor 5A)
- ENC1 (ectodermal-neural cortex 1)
- FLRT2 (fibronectin leucine rich transmembrane protein 2)
- GPD1L (glycerol-3-phosphate dehydrogenase 1 like)
- GZMK (granzyme K)
- ID3 (inhibitor of DNA binding 3)
- IGFBP7 (insulin like growth factor binding protein 7)
- IGHM (immunoglobulin heavy constant mu)
- IGL (immunoglobulin lambda locus)
- KCTD12 (potassium channel tetramerization domain containing 12)
- KRT17 (keratin 17)
- LGALS1 (galectin 1)
- LOC100505650
- LTB (lymphotoxin beta)
- LY86 (lymphocyte antigen 86)
- MAMLD1 (mastermind like domain containing 1)
- MMP12 (matrix metallopeptidase 12)
- MMP7 (matrix metallopeptidase 7)
- MS4A1 (membrane spanning 4-domains A1)
- MSLN (mesothelin)
- MYBPC1 (myosin binding protein C1)
- NUP85 (nucleoporin 85)
- PAM (peptidylglycine alpha-amidating monooxygenase)
- PEG3 (paternally expressed 3)
- PIK3CD (phosphatidylinositol-4,5-bisphosphate 3-kinase catalytic subunit delta)
- PLAC8 (placenta associated 8)
- PODXL (podocalyxin like)
- PRKCA (protein kinase C alpha)
- PTGDS (prostaglandin D2 synthase)
- RNF167 (ring finger protein 167)
- RRAS2 (RAS related 2)
- RTN1 (reticulon 1)
- S100A2 (S100 calcium binding protein A2)
- S100P (S100 calcium binding protein P)
- SCPEP1 (serine carboxypeptidase 1)
- SLC25A46 (solute carrier family 25 member 46)
- SLC2A5 (solute carrier family 2 member 5)
- SLC6A14 (solute carrier family 6 member 14)
- SLPI (secretory leukocyte peptidase inhibitor)
- SORD (sorbitol dehydrogenase)
- SORL1 (sortilin related receptor 1)
- SOX9 (SRY-box transcription factor 9)
- STX1A (syntaxin 1A)
- TACSTD2 (tumor associated calcium signal transducer 2)
- TARBP1 (tRNA guanosine 2 -O-methyltransferase TARBP1)
- TFPI2 (tissue factor pathway inhibitor 2)
- TGM2 (transglutaminase 2)
- THAP11 (THAP domain containing 11)
- TM4SF1 (transmembrane 4 L six family member 1)
- TRAPPC3 (trafficking protein particle complex subunit 3)
- TSPAN8 (tetraspanin 8)
- WNT5A (Wnt family member 5A)
- ZNF185 (zinc finger protein 185 with LIM domain)
